Set: BRD-A76941896_Doxorubicin hydrochloride_MCF7_24.0_h_10.0_um
Species: Homo sapiens
Database: Harmonizome dataset LINCS L1000 CMAP Signatures of Differentially Expressed Genes for Small Molecules
Set type: small molecule perturbation
Association: gene-small molecule associations by differential expression of gene following small molecule perturbation
Measurement: gene expression by L1000 assay

Increased expression (42):
1060P11.3, ASAP2, BACE2, BANK1, BCL11A, BLNK, BSG, CLC, CLU, COL4A5, COLEC12, DDX17, DKK3, EIF5A, EPYC, EXPH5, FBN2, FPR3, HAUS2, HLA-DQA1, HOPX, IGF2BP3, INA, LAMP3, MAGEA3,
MAOA, MAP3K5, MAP7, MUC16, MXRA5, NR2F1, NT5DC2, PCSK1, PDE4C, PEG10, PERP, RNF167, SERPING1, ST6GALNAC5, SYBU, TPD52, USP34

Decreased expression (80):
- CYP1B1 (cytochrome P450 family 1 subfamily B member 1)
- XBP1 (X-box binding protein 1)
- KRT14 (keratin 14)
- HBEGF (heparin binding EGF like growth factor)
- HSPA1A (heat shock protein family A (Hsp70) member 1A)
- RAB22A (RAB22A, member RAS oncogene family)
- GSPT2 (G1 to S phase transition 2)
- CD24 (CD24 molecule)
- ATP1B1 (ATPase Na+/K+ transporting subunit beta 1)
- PLEKHB2 (pleckstrin homology domain containing B2)
- NQO1 (NAD(P)H quinone dehydrogenase 1)
- CX3CR1 (C-X3-C motif chemokine receptor 1)
- B3GNT1
- LDLR (low density lipoprotein receptor)
- PTGER4 (prostaglandin E receptor 4)
- ARL6IP1 (ARL6 interacting reticulophagy regulator 1)
- GEM (GTP binding protein overexpressed in skeletal muscle)
- ABCF3 (ATP binding cassette subfamily F member 3)
- MYC (MYC proto-oncogene, bHLH transcription factor)
- HSPA6 (heat shock protein family A (Hsp70) member 6)
- CNN1 (calponin 1)
- FASTKD5 (FASTK mitochondrial RNA regulator 5)
- PHLDA1 (pleckstrin homology like domain family A member 1)
- HNMT (histamine N-methyltransferase)
- CRK (CRK proto-oncogene, adaptor protein)
- NXT1 (nuclear transport factor 2 like export factor 1)
- ZDHHC7 (zDHHC palmitoyltransferase 7)
- RIPK4 (receptor interacting serine/threonine kinase 4)
- AREG (amphiregulin)
- GDF15 (growth differentiation factor 15)
- FOXJ3 (forkhead box J3)
- IGF1R (insulin like growth factor 1 receptor)
- FOSL1 (FOS like 1, AP-1 transcription factor subunit)
- SLC5A3 (solute carrier family 5 member 3)
- TFAM (transcription factor A, mitochondrial)
- ISG20L2 (interferon stimulated exonuclease gene 20 like 2)
- UAP1 (UDP-N-acetylglucosamine pyrophosphorylase 1)
- JMJD6 (jumonji domain containing 6, arginine demethylase and lysine hydroxylase)
- CYB561 (cytochrome b561)
- TES (testin LIM domain protein)
- LAMTOR3 (late endosomal/lysosomal adaptor, MAPK and MTOR activator 3)
- PANK2 (pantothenate kinase 2)
- HSPH1 (heat shock protein family H (Hsp110) member 1)
- MAFF (MAF bZIP transcription factor F)
- EEF1D (eukaryotic translation elongation factor 1 delta)
- PNMA1 (PNMA family member 1)
- TCN1 (transcobalamin 1)
- NET1 (neuroepithelial cell transforming 1)
- MRPS30 (mitochondrial ribosomal protein S30)
- PDLIM5 (PDZ and LIM domain 5)
- TIMM9 (translocase of inner mitochondrial membrane 9)
- TFF1 (trefoil factor 1)
- DNAJA1 (DnaJ heat shock protein family (Hsp40) member A1)
- TMX4 (thioredoxin related transmembrane protein 4)
- PTX3 (pentraxin 3)
- EIF5 (eukaryotic translation initiation factor 5)
- CDC25A (cell division cycle 25A)
- GABPB1 (GA binding protein transcription factor subunit beta 1)
- MSH6 (mutS homolog 6)
- NFKBIA (NFKB inhibitor alpha)
- IER3 (immediate early response 3)
- ENC1 (ectodermal-neural cortex 1)
- ZMYM2 (zinc finger MYM-type containing 2)
- ATF3 (activating transcription factor 3)
- TSNAX (translin associated factor X)
- DKK1 (dickkopf Wnt signaling pathway inhibitor 1)
- MAP2K3 (mitogen-activated protein kinase kinase 3)
- STC2 (stanniocalcin 2)
- CA12 (carbonic anhydrase 12)
- DNAJB1 (DnaJ heat shock protein family (Hsp40) member B1)
- MED28 (mediator complex subunit 28)
- PUF60 (poly(U) binding splicing factor 60)
- CCNA2 (cyclin A2)
- CHMP7 (charged multivesicular body protein 7)
- YTHDF1 (YTH N6-methyladenosine RNA binding protein F1)
- CDS2 (CDP-diacylglycerol synthase 2)
- PRP4K (pre-mRNA processing factor kinase PRP4K)
- TNFRSF10B (TNF receptor superfamily member 10b)
- SEC24B (SEC24 homolog B, COPII component)
- TFF3 (trefoil factor 3)
